# GENES_CORRELATED_WITH_RICTOR_DEPENDENCY

Organism: Homo sapiens
Source: MSigDB 2026.2.Hs, computational perturbation signatures

Genes correlated with the sensitivity to CRISPR knockdown of gene RICTOR. The procedure to generate this gene set is as follows: we began by generating a CRISPR sensitivity vector using the negative relative cell viability readouts from the DepMap CRISPR screen (release 25Q3, Broad Institute) for gene RICTOR. We aligned this dependency data with DepMap global mRNA expression data (CCLE mRNA, release 25Q3), retaining only the 1,106 cell lines present in both datasets. The overlapping samples were randomly partitioned into a Training Set (66%) and a Test Set (34%). Using an information-theoretic association metric, we quantified the association between the CRISPR dependency target and the mRNA expression of every gene in the training set. This process ranked genes based on how closely their expression aligned with the specific gene RICTOR CRISPR dependency. Subsequently, we performed a gene set optimization procedure. Using varying numbers of the top-ranked genes we constructed candidate gene signatures. We then computed the association of their ssGSEA-derived enrichment scores against the CRISPR target, and identified the gene set size that maximized the association score in the training data. This procedure defined the final genetic perturbation-based gene set for gene RICTOR. Finally, we validated the gene set against the target in the test set to ensure it exceeded a minimum association threshold (0.20).

Members (85):
ACAA1, ACY3, ANXA6, APBB1IP, ATP5IF1, BCL2L12, C22orf15, CASP7, CAV3, COL4A3, COX14, CPTP, CYB561D2, DBI, EFNA4, ENDOU, ERGIC1, FAM111B, FANCD2OS, FASTK, FGFRL1, FMO4, GNGT2, GPR160, GYS1,
ICAM3, INSIG1, ISOC2, ITGB2, KCNMB1, KMO, LIMD1, LRRC14B, LSS, MAN2B2, MXD3, MYO18A, MYRFL, NANS, NAT1, NDUFA1, NEK6, NPIPB8, NUDT18, OAZ1, PBXIP1, PFKL, PHF11, PLA2G15, PLEKHA2,
PMCH, POLN, PPP1R12C, PPP1R3B, QPCTL, RABAC1, RABEP2, RABL3, RER1, RNASE4, SDF4, SELENOT, SERF2, SERP1, SH3BGRL, SHCBP1, SLC12A3, SLC12A9, SLC25A43, SOWAHD, SSU72, STAT6, TACC1, TBC1D8B, TMCO4,
TMEM160, TMEM243, TNFAIP6, TREX1, TRIM56, TXNDC11, VAMP1, ZFP36L1, ZHX2, ZNF701
